Organism: Homo sapiens
Source: Harmonizome dataset Tahoe Therapeutics Tahoe 100M Perturbation Atlas
Set type: drug perturbation
Association: gene-drug perturbation associations by differential expression of gene following drug perturbation
Measurement: gene expression by RNA-seq

Increased expression (100):
RPL23 LASP1 CEP250 EEF2 ZMYND8 FTH1 ERBB2 HNRNPA2B1 ACACA IGFBP5 PABPC1 GRB10 RACK1 ACSS2 MYH9 PBX1 SHANK2 MDM2 RARRES1 THSD4 HSP90AB1 TRPS1 CATSPERB TBL1XR1 ELOVL5
NEDD4L IL1RAPL2 PRRC2B ENAH INPP4B ITCH FASN PSMD3 HNRNPC HNRNPH1 PTPRK DDX5 NCOA6 SRCIN1 LRBA PLEC ENO1 HSPA8 GNPDA1 VMP1 NCOA3 HSPD1 HSPA5 DUSP4 DENND1A
TNFAIP2 FLNA HNRNPU KMT2C CD24 RAD51B ANK3 TPM3 ORMDL3 LPP ZNF652 HUWE1 HNRNPA1 NCKAP1 DSPP PPP1R15A ARHGAP26 RNF213 HDLBP MSI2 YBX1 MARCHF6 MACF1 HS6ST2 APPBP2
GSE1 RERE RPL3 PTPRJ LRRC59 SF3B1 KIF1A ZFAND3 PGK1 KRT7 MACROD1 LARGE1 SEPTIN11 CCNL1 EHMT1 CCSER1 PLEKHA7 TMED2 NFIA TNRC18 CUX1 NIBAN2 FHIT USP9X ANKRD11

Decreased expression (100):
MT2A, ITGA2, RPS6KA3, GAPDH, PHLDB2, S100A8, NAMPT, RNF19A, EXT1, SERPINA3, S100A9, RPL19, ACTG1, CLTC, TSC22D2, CD55, SLC38A1, FNDC3A, LUC7L3, TXNRD1, TMEM165, FBXL20, WSB1, ADARB1, UGCG,
DUSP16, ELL2, YWHAB, ATP2B1, CCNI, ANKRD12, STAU1, TOM1L1, TNFAIP8, CDH15, PFDN4, SDC4, DOCK5, PSMB3, DYNLRB1, S100A7, NRIP1, ARID5B, RAB7A, CALM1, SERPINB4, KTN1, EGFR, SERPINB3, RPS2,
FNBP1, DUSP6, DSG2, PTMA, LYN, CREB5, UBXN4, RAB22A, KIAA1217, AREG, NCOA7, TMEM45B, CFB, NTN4, STK4, MYO1B, PTPN12, PTK2B, NABP1, SEMA3C, SRPK1, SF1, CD44, UBE2H, RGS6,
CAB39, PRR11, RPS6KA5, IFNGR1, TAX1BP1, MTSS1, ASPH, STK17A, CEMIP, SETX, STXBP1, OSMR, EPAS1, HSP90B1, ARL6IP1, NFKBIZ, ZNF217, NPC1, MYO9B, ZSWIM6, RASA2, ANXA2, IER3, MYL12B, TRMT112

Gene set: Levobupivacaine (hydrochloride)_BT-474
Levobupivacaine (hydrochloride) perturbation in BT-474 cell line (Tahoe Therapeutics)
